Set: Stabilizing Heterochromatin Dgcr8 Alleviates GSE113117 1
Species: Homo sapiens
Database: Enrichr library RNAseq Automatic GEO Signatures Human
Study: GSE113117
Set type: genes differentially expressed between conditions of a GEO RNA-seq study

Up-regulated or higher (250):
FLNB, DYNC1H1, FHL2, CDK17, SMURF2, AHNAK, PLOD2, TMSB4X, GALNT5, TNFRSF10D, KRT18, CSRP1, GSN, ADAM23, TACC1, TGFBR3, ARF4, CD44, AP000769.1, MT-ND5, NABP1, EPAS1, CAP1, CAVIN1, ITGA2,
COL4A5, SLC38A2, SLC38A1, MYLK, ATP2B4, KRT8, NES, ENDOD1, SLC20A1, SVEP1, SOCS5, CLDN1, ASPH, TNFRSF21, CLDN11, BDNF, SHC1, DDX3X, ADAM9, PODXL, MCFD2, UHMK1, SEC61A1, ALDOA, PRDX6,
PGAM1, CCND2, BNIP3, ATP6AP2, MICAL2, DOCK5, PHLDB2, CAPN2, VIM, TFAP2A, DRAM1, MYL9, PRDX4, MT-CO2, WNT5A, GAS6, DUSP4, TPI1, SLC16A3, ITPRID2, PLOD1, IGFBP4, SH3BGRL3, THBS1, MT-ND4,
CLSTN2, CCDC9B, ITGA3, THY1, CDCP1, GBE1, GALNT6, KITLG, EHD2, SCN9A, MYO10, LOXL2, HLA-B, NEDD4L, THSD4, KCNMA1, MT-CYB, ANXA1, DGCR8, DSP, PAMR1, SEC14L1, PGK1, HMGA2, HSPG2,
GLIPR1, COL1A2, CDKN1A, SERPINE1, PTPRB, STC1, FLNA, LAMC2, UACA, RTN4, MDM2, MYOF, ZNF469, ITPR1, LASP1, CAV1, OTUD5, LAMC1, TNFSF15, PDK1, MAP1A, MYOCD, AHNAK2, TPBG, PALM2AKAP2,
WDR1, CAV2, ATP8B1, TSPAN14, FLT1, TGFBR2, ZNF442, MMP1, RGMB, MYL6, F3, IGFBP3, RAB3B, CEP250, MLPH, CALR, PSAP, HSP90AA1, DST, AK4, CTSB, AFAP1, CLTC, FRMD6, SCUBE3,
HK2, ITGB5, FAM167A, SOX9, ENO1, TRHDE, LDHA, COL4A6, SERPINB7, CD274, ADAM19, GAPDH, ERO1A, ITGA6, EZR, LIMA1, NID1, ANGPTL4, NDRG1, DKK3, HSPA8, MYPN, MT-CO1, PAPPA, CD151,
AKAP12, PLK2, NPAS2, ENC1, PLAU, CDH10, MSN, RNF152, LPP, MYL12A, DCBLD2, CALD1, ITGB1, LOX, EFEMP1, CITED2, CTSZ, COL4A1, DNMBP, MFSD1, MBOAT7, GREM1, ADAMTS12, ACTN1, CCN2,
RGS5, USP9X, C12orf75, ARLN, CRIM1, STARD4, SLC2A1, PLXNA2, ARSJ, NRK, KRT19, NIBAN2, TPM2, PKM, ANXA2, SRGN, FSTL1, PLAT, SGIP1, PEA15, SEMA3A, ADGRG6, FLNC, DSC3, ACTB,
CD59, PRNP, DDAH1, SLIT2, HEXB, PCDHGA10, SPARC, ANKRD1, LUZP1, RGS4, STMN2, TGM2, CPEB2, SEPTIN11, OXTR, IGF2, GPI, MGST1, CCND1, UCHL1, PDLIM5, UGCG, SFRP1, MT-ND1, HIF1A

Down-regulated or lower (250):
ABCA1 ACKR3 ACTG2 ADAM12 AFDN AHR ALPK2 ANLN ANP32B ANP32E ARHGAP11A ARHGEF40 ARL6IP1 ARNT2 ASPM AUTS2 BCL2L11 BEGAIN BIRC5 BNC2 BRCA2 BUB1 BUB1B CACNA1C CBX5
CCNA2 CCNB1 CCNB2 CDC20 CDC25B CDH11 CDH6 CDK1 CDK14 CEMIP CENPE CENPF CGNL1 CHD3 CIT CKAP2 CKAP5 COL11A1 COL12A1 COL16A1 COL3A1 COL5A2 COL6A1 COL6A2 COL6A3
COL7A1 COLEC12 CREB3L2 CTDSP2 CXCL6 CXXC5 CYGB CYP1B1 DAPK1 DCHS1 DEPDC1 DLGAP5 EBF1 EDIL3 EGR1 EPHA7 FAP FAT3 FAT4 FBLN2 FHL1 FN1 FOS FOSB FOXM1
FOXP1 GALNT1 GAS2L3 GASK1B GFPT2 GJA1 GPC6 H1-2 H1-3 H1-4 H1-5 H2AC11 H2AC13 H2AC14 H2AC16 H2AC17 H2AC19 H2AZ1 H2AZ2 H2BC10 H2BC18 H2BC4 H2BC9 H3-3B H3C10
H3C14 H3C15 H3C2 H3C6 H3C7 H3C8 H4C11 H4C14 H4C2 H4C3 H4C4 H4C9 HAPLN1 HAS2 HELLS HIC1 HMCN1 HMGB1 HMGB2 HMGN2 HMMR HNRNPA1 HNRNPA2B1 HNRNPA3 HTRA1
IFITM1 IGDCC4 IGFBP5 INHBA INSYN2B IQGAP3 ITGA11 KIF11 KIF14 KIF15 KIF20A KIF20B KIF21B KIF22 KIF26B KIF2C KIF4A KNL1 KNTC1 KSR1 LGR4 LIFR LMNB1 LMNB2 LRIG1
LRIG3 LRRC15 LRRC17 LTBP3 LUM MAB21L2 MAN2A1 MCM7 MFAP4 MIS18BP1 MKI67 MMP2 MN1 MSX2 MXRA5 NASP NCAPD2 NCAPG NDC80 NETO2 NR2F1 NREP NRP2 NSD2 NUCKS1
NUF2 NUSAP1 OLFML2B PALLD PARP14 PAX8 PCDHGB7 PDGFRA PHGDH PKDCC PLEKHA1 PLK1 PLXNA4 PRC1 PRICKLE1 PRRX1 PSD3 PSMD5 PTGIS PTK7 PTMA PTPRS PXK QKI RAD21
RP1-34B20.21 RP11-673C5.1 RPS6KA2 RRM2 RUNX2 SDC1 SDK2 SEMA7A SETBP1 SGO2 SIPA1L2 SIX1 SIX4 SLC7A1 SLITRK5 SMC2 SMC4 SOCS3 SOX11 SPAG5 SPDL1 SPOCK1 ST6GAL2 STMN1 STRA6
SYNDIG1 SYNE2 SYNJ2 TENM2 TENM3 TFAP2C TGFBI TGFBR1 THBS2 TMEM108 TMEM65 TMPO TNC TOP2A TPX2 TRIM59 TSC22D1 TUBA1B WARS1 WEE1 ZIC1 ZIC2 ZMIZ1 ZNF503 ZNF608
